LJP009 HCC515 24H-PF-3758309-3.33
Homo sapiens, Enrichr library LINCS L1000 Chem Pert

Set type: genes differentially expressed after treatment with a drug or compound
Resource: https://clue.io/

Up-regulated or higher (47):
- IL6ST (interleukin 6 cytokine family signal transducer)
- HSPA1A (heat shock protein family A (Hsp70) member 1A)
- DYNLRB1 (dynein light chain roadblock-type 1)
- TMBIM6 (transmembrane BAX inhibitor motif containing 6)
- RNF10 (ring finger protein 10)
- NOSIP (nitric oxide synthase interacting protein)
- SCAND1 (SCAN domain containing 1)
- TPP1 (tripeptidyl peptidase 1)
- FOSL2 (FOS like 2, AP-1 transcription factor subunit)
- ABHD4 (abhydrolase domain containing 4, N-acyl phospholipase B)
- ARMCX1 (armadillo repeat containing X-linked 1)
- TGFBR2 (transforming growth factor beta receptor 2)
- MAOA (monoamine oxidase A)
- CES1 (carboxylesterase 1)
- CLIC4 (CLIC family member 4)
- F13A1 (coagulation factor XIII A chain)
- CNN1 (calponin 1)
- ILK (integrin linked kinase)
- FILIP1L (filamin A interacting protein 1 like)
- HEY1 (hes related family bHLH transcription factor with YRPW motif 1)
- DYNLT3 (dynein light chain Tctex-type 3)
- DDX3X (DEAD-box helicase 3 X-linked)
- ACKR3 (atypical chemokine receptor 3)
- PECAM1 (platelet and endothelial cell adhesion molecule 1)
- DUSP10 (dual specificity phosphatase 10)
- ELF1 (E74 like ETS transcription factor 1)
- FHL1 (four and a half LIM domains 1)
- ALDH2 (aldehyde dehydrogenase 2 family member)
- MIR22HG (MIR22 host gene)
- FERMT2 (FERM domain containing kindlin 2)
- ZNF468 (zinc finger protein 468)
- WBP4 (WW domain binding protein 4)
- ITGA7 (integrin subunit alpha 7)
- ITPR1 (inositol 1,4,5-trisphosphate receptor type 1)
- PGGHG (protein-glucosylgalactosylhydroxylysine glucosidase)
- UBE2A (ubiquitin conjugating enzyme E2 A)
- NPY (neuropeptide Y)
- DES (desmin)
- MYH11 (myosin heavy chain 11)
- DUSP3 (dual specificity phosphatase 3)
- HSPB7 (heat shock protein family B (small) member 7)
- HSPB1 (heat shock protein family B (small) member 1)
- RGS5 (regulator of G protein signaling 5)
- TAF10 (TATA-box binding protein associated factor 10)
- KIAA0232 (KIAA0232)
- FOXO4 (forkhead box O4)
- PLCB3 (phospholipase C beta 3)

Down-regulated or lower (126):
- BIRC5 (baculoviral IAP repeat containing 5)
- CHEK2 (checkpoint kinase 2)
- PDGFRA (platelet derived growth factor receptor alpha)
- JCHAIN (joining chain of multimeric IgA and IgM)
- MGP (matrix Gla protein)
- IGHM (immunoglobulin heavy constant mu)
- LY6E (lymphocyte antigen 6 family member E)
- ADAM9 (ADAM metallopeptidase domain 9)
- JADE2 (jade family PHD finger 2)
- CADM1 (cell adhesion molecule 1)
- KLK10 (kallikrein related peptidase 10)
- MCM4 (minichromosome maintenance complex component 4)
- ASRGL1 (asparaginase and isoaspartyl peptidase 1)
- EZH2 (enhancer of zeste 2 polycomb repressive complex 2 subunit)
- COL11A1 (collagen type XI alpha 1 chain)
- ANP32E (acidic nuclear phosphoprotein 32 family member E)
- RRS1 (regulator of ribosome synthesis 1)
- THBS1 (thrombospondin 1)
- TFRC (transferrin receptor)
- CA1 (carbonic anhydrase 1)
- SRSF7 (serine and arginine rich splicing factor 7)
- SFRP1 (secreted frizzled related protein 1)
- IGLL3P (immunoglobulin lambda like polypeptide 3, pseudogene)
- PDLIM1 (PDZ and LIM domain 1)
- CCNB2 (cyclin B2)
- TYMS (thymidylate synthetase)
- H4C3 (H4 clustered histone 3)
- KIF11 (kinesin family member 11)
- NME1 (NME/NM23 nucleoside diphosphate kinase 1)
- TRIP13 (thyroid hormone receptor interactor 13)
- RFC2 (replication factor C subunit 2)
- APOBEC3B (apolipoprotein B mRNA editing enzyme catalytic subunit 3B)
- HSPA8 (heat shock protein family A (Hsp70) member 8)
- MALL (mal, T cell differentiation protein like)
- DHRS11 (dehydrogenase/reductase 11)
- PHGDH (phosphoglycerate dehydrogenase)
- TPD52 (tumor protein D52)
- CEACAM7 (CEA cell adhesion molecule 7)
- SMC4 (structural maintenance of chromosomes 4)
- CCND3 (cyclin D3)
- EFEMP1 (EGF-like fibulin extracellular matrix protein 1)
- IGL (immunoglobulin lambda locus)
- COTL1 (coactosin like F-actin binding protein 1)
- POLE2 (DNA polymerase epsilon 2, accessory subunit)
- CENPU (centromere protein U)
- IL7R (interleukin 7 receptor)
- SPARC (secreted protein acidic and cysteine rich)
- STMN1 (stathmin 1)
- DDIT4 (DNA damage inducible transcript 4)
- HSPD1 (heat shock protein family D (Hsp60) member 1)
- NT5E (5'-nucleotidase ecto)
- PADI2 (peptidyl arginine deiminase 2)
- TMEM97 (transmembrane protein 97)
- MUC5B (mucin 5B, oligomeric mucus/gel-forming)
- ELF5 (E74 like ETS transcription factor 5)
- NPM1 (nucleophosmin 1)
- MATN2 (matrilin 2)
- KLK11 (kallikrein related peptidase 11)
- CDC20 (cell division cycle 20)
- RPS6KA1 (ribosomal protein S6 kinase A1)
- ARL4C (ARF like GTPase 4C)
- CD24 (CD24 molecule)
- CENPF (centromere protein F)
- GINS2 (GINS complex subunit 2)
- DTL (denticleless E3 ubiquitin protein ligase adapter)
- PLK1 (polo like kinase 1)
- KIF14 (kinesin family member 14)
- PCLAF (PCNA clamp associated factor)
- PIMREG (PICALM interacting mitotic regulator)
- PYCR1 (pyrroline-5-carboxylate reductase 1)
- MTHFD2 (methylenetetrahydrofolate dehydrogenase (NADP+ dependent) 2, methenyltetrahydrofolate cyclohydrolase)
- LAPTM4B (lysosomal protein transmembrane 4 beta)
- H2AZ2 (H2A.Z variant histone 2)
- MYC (MYC proto-oncogene, bHLH transcription factor)
- PBK (PDZ binding kinase)
- YKT6 (YKT6 vesicular SNARE protein)
- P2RX5 (purinergic receptor P2X 5)
- ZIC1 (Zic family zinc finger 1)
- CCNA2 (cyclin A2)
- DLK1 (delta like non-canonical Notch ligand 1)
- TOP2A (DNA topoisomerase II alpha)
- TSPAN13 (tetraspanin 13)
- FGFR2 (fibroblast growth factor receptor 2)
- SERPINE2 (serpin family E member 2)
- MCM5 (minichromosome maintenance complex component 5)
- ITGB5 (integrin subunit beta 5)
- USP1 (ubiquitin specific peptidase 1)
- ESR1 (estrogen receptor 1)
- NUCKS1 (nuclear casein kinase and cyclin dependent kinase substrate 1)
- CKS2 (CDC28 protein kinase regulatory subunit 2)
- RRM2 (ribonucleotide reductase regulatory subunit M2)
- MCM3 (minichromosome maintenance complex component 3)
- GPRC5A (G protein-coupled receptor class C group 5 member A)
- GINS1 (GINS complex subunit 1)
- ITGAE (integrin subunit alpha E)
- PDIA4 (protein disulfide isomerase family A member 4)
- CHIC2 (cysteine rich hydrophobic domain 2)
- CCL5 (C-C motif chemokine ligand 5)
- ITGA4 (integrin subunit alpha 4)
- RGS2 (regulator of G protein signaling 2)
- DEPTOR (DEP domain containing MTOR interacting protein)
- PLAUR (plasminogen activator, urokinase receptor)
- MMP9 (matrix metallopeptidase 9)
- GGCT (gamma-glutamylcyclotransferase)
- MARCKS (myristoylated alanine rich protein kinase C substrate)
- TK1 (thymidine kinase 1)
- CDCA4 (cell division cycle associated 4)
- MYBL1 (MYB proto-oncogene like 1)
- CD38 (CD38 molecule)
- CCL2 (C-C motif chemokine ligand 2)
- CDK1 (cyclin dependent kinase 1)
- ALDH5A1 (aldehyde dehydrogenase 5 family member A1)
- BID (BH3 interacting domain death agonist)
- HMGB2 (high mobility group box 2)
- PCNA (proliferating cell nuclear antigen)
- SLC26A2 (solute carrier family 26 member 2)
- IGFBP5 (insulin like growth factor binding protein 5)
- IGLL1 (immunoglobulin lambda like polypeptide 1)
- EBP (EBP cholestenol delta-isomerase)
- BACE2 (beta-secretase 2)
- GUSBP11 (GUSB pseudogene 11)
- UXS1 (UDP-glucuronate decarboxylase 1)
- ERAP2 (endoplasmic reticulum aminopeptidase 2)
- CBX1 (chromobox 1)
- KIF20A (kinesin family member 20A)
- GALNT12 (polypeptide N-acetylgalactosaminyltransferase 12)
